# CPC016 A549 24H-budesonide-10.0

Organism: Homo sapiens
Source: Enrichr library LINCS L1000 Chem Pert
Set type: genes differentially expressed after treatment with a drug or compound
Resource: https://clue.io/

Up-regulated or higher (58):
ZWINT, ASB4, TIPARP, TRIM13, ATP6V0E1, BCL6, ELP4, ANXA7, EIF3A, FBXO24, LGI1, ANP32A, FRZB, C1orf35, ZNF451, PRCP, ADRA1A, ELAVL4, PSORS1C2, APBA1, DPH2, CCHCR1, DYNLL1, ERG, IL16,
ADCYAP1, CAPZA2, KRT4, C11orf71, CALM1, CLASP2, DYRK1B, CCDC144A, CCDC85B, REEP4, SORBS3, BBS4, MAPKBP1, CYP1A2, BRF2, ARHGAP12, APOBEC3B, BUB1, FRS2, PLS1, ACAA2, ARID5B, NXT1, APOBEC3A, ATP2B2,
ATP5PF, BMP10, ABHD2, EPS15, ADAP1, NPHP4, DTL, AGFG2

Down-regulated or lower (46):
- ABCC6 (ATP binding cassette subfamily C member 6)
- ADAM22 (ADAM metallopeptidase domain 22)
- ADD3 (adducin 3)
- ADK (adenosine kinase)
- AKT1 (AKT serine/threonine kinase 1)
- ALMS1 (ALMS1 centrosome and basal body associated protein)
- ALX3 (ALX homeobox 3)
- AMN (amnion associated transmembrane protein)
- ANKRA2 (ankyrin repeat family A member 2)
- API5 (apoptosis inhibitor 5)
- ATXN7L1 (ataxin 7 like 1)
- BEX4 (brain expressed X-linked 4)
- CARMIL1 (capping protein regulator and myosin 1 linker 1)
- CD7 (CD7 molecule)
- CDADC1 (cytidine and dCMP deaminase domain containing 1)
- CDKN2D (cyclin dependent kinase inhibitor 2D)
- CLOCK (clock circadian regulator)
- CTRB2 (chymotrypsinogen B2)
- CTTN (cortactin)
- CXCL1 (C-X-C motif chemokine ligand 1)
- DR1 (down-regulator of transcription 1)
- EED (embryonic ectoderm development)
- EIF2B3 (eukaryotic translation initiation factor 2B subunit gamma)
- GABRA4 (gamma-aminobutyric acid type A receptor subunit alpha4)
- GAPDH (glyceraldehyde-3-phosphate dehydrogenase)
- GYG2 (glycogenin 2)
- HAL (histidine ammonia-lyase)
- LAGE3 (L antigen family member 3)
- MELK (maternal embryonic leucine zipper kinase)
- MVB12B (multivesicular body subunit 12B)
- NALF2 (NALCN channel auxiliary factor 2)
- NPC1 (NPC intracellular cholesterol transporter 1)
- PPIB (peptidylprolyl isomerase B)
- PROS1 (protein S)
- PRPF18 (pre-mRNA processing factor 18)
- PRR5 (proline rich 5)
- SATB1 (SATB homeobox 1)
- SMC4 (structural maintenance of chromosomes 4)
- SNHG20 (small nucleolar RNA host gene 20)
- TES (testin LIM domain protein)
- TOR1A (torsin family 1 member A)
- XBP1 (X-box binding protein 1)
- ZNF10 (zinc finger protein 10)
- ZNF79 (zinc finger protein 79)
- ZNHIT3 (zinc finger HIT-type containing 3)
- ZNHIT6 (zinc finger HIT-type containing 6)
